LJP005 BT20 3H-erlotinib-3.33
Homo sapiens, Enrichr library LINCS L1000 Chem Pert

Set type: genes differentially expressed after treatment with a drug or compound
Resource: https://clue.io/

Up-regulated or higher (3):
CA12, HPGD, YBX3

Down-regulated or lower (23):
HES1, SERPINA3, AZGP1, RND3, NR4A1, CXCL1, JMJD6, CFB, CH25H, EGR2, SERPINF1, NR4A2, SCG5, DUSP5, ADH1B, FABP4, CXCL13, PTGER4, AOX1, CPB1, G0S2, COL4A2, PTHLH
